Celecoxib Rofecoxib Gavage Aorta GSE97066 2
Mus musculus, Enrichr library RNAseq Automatic GEO Signatures Mouse

Study: GSE97066
Set type: genes differentially expressed between conditions of a GEO RNA-seq study

Up-regulated or higher (250):
0610009L18Rik, 1700007E05Rik, 2210017I01Rik, 2610524H06Rik, 3000002C10Rik, A330017A19Rik, A930002H24Rik, A930011G23Rik, A930033H14Rik, A930035D04Rik, AA413626, Adamtsl5, AF366264, Agbl5, Akap6, Akap7, Akr1c14, Alms1-ps2, Alpk1, Amn1, Ankrd42, Anxa11, Ap4b1, Arhgef6, Arid5b,
Asap1, Atf7, Atp6-ps, Atrip, B230217C12Rik, B3gat2, Bank1, BC022960, Bloc1s5, Btbd8, Ca7, Cacna1c, Calcrl, Capg, Cdc14a, Cdc40, Cep72, Cirbp, Clca4c-ps, Copg2, Coro7, Crtc3, Cwc27, Dcdc5, Dcst1,
Dis3l2, Disc1, Dmd, Duxbl1, Dync2li1, Dynlt2a2, Dynlt4, Dzank1, Eif2ak4, Eif5a2, Emb, Eml6, Enox2, Epm2a, Eps8l3, Esr1, Etv1, Fam135a, Fam161b, Fam228b, Fancd2, Fbxo34, Fbxo48, Fmn1, Foxl1,
Frmd6, G2e3, Gab1, Galnt5, Gm10039, Gm10300, Gm10643, GM11032, Gm11149, Gm12105, Gm12591, Gm12889, Gm13886, Gm15382, Gm16042, Gm16420, GM17349, Gm20257, Gm2026, Gm20521, Gm44245, Gm44984, Gm45062, Gm5389, Gm57858,
Gm7451, Gm7497, Gm8172, Gm9480, Gnai1, Gpr137c, Gpr162, Gprin2, Gsap, Gtf2e1, H1f2, Hebp1, Hectd2, Hlcs, Hmgb3, Ifi27l2b, Ifit3b, Ift70a1, Ilf3, Iyd, Jrk, Kcns3, Kdm4d, Kirrel3, Klhl38,
Klhl40, Klhl41, Klre1, Ldlrad4, Lipc, Lrp13, Macir, Magi1, Malt1, Map10, Mapre2, Mas1, Mblac2, Mecom, Mgat5b, Mid1-ps1, Mlf1, Mmel1, Mpped2, Msmp, Mthfd1l, Myocd, Ncald, Ncan, Ndp,
Nebl, Nhlrc1, Nipal2, Nipal3, Nkx2-9, Nme6, Nmral1, Nol4, Nrap, Oas1c, Obi1, Ofd1, Or51ab3, Pakap, Paqr8, Pcdha5, Pcdhga1, Peli1, Per3, Phactr3, Phex, Phtf2, Plcb4, Pld5, Plekha5,
Plxna4, Polr3a, Ppfibp2, Ppp4r1l-ps, Prr5l, Ptpn20, Pygo1, Qtgal, Rad18, Rad51ap2, Rarb, Rbmxl2, Reps1, Rfx2, Rgmb, Rgs12, Rgs7bp, Rhobtb1, Rnaseh2b, Rnf144b, Rpl17-ps10, Rps13-ps2, Satb1, Scrn1, Sdad1,
Sema3a, Serpina10, Sesn1, Sesn3, Sgo2a, Sipa1l2, Slc10a2, Slc18a1, Smarca1, Smarca2, Snapin, Sntb1, Sox6, Spart, Stard13, Stk17b, Stk26, Stk35, Strn, Stx7, Swap70, Tcte2, Tenm3, Tmem175, Tmem254,
Tpk1, Trim30d, Trip13, Ttc39c, Tubgcp2, Txndc16, Uba6, Ubtfl1, Usp13, Usp37, Vezt, Vmn1r3, Vwa3b, Zbtb9, Zc3h6, Zfp174, Zfp345, Zfp365, Zfp449, Zfp532, Zfp607b, Zfp696, Zfp784, Zfp94, Zfp953

Down-regulated or lower (250):
Smad6, Tob1, Ucp1, Bik, Nolc1, Pgk1-rs7, Hsd11b1, Gjc2, Cbfa2t3, Lrp5, Flacc1, Ndufa3, Mrps25, Akr1c13, Ndufa1, Gk, Ren1, Cox7b, Apoc1, Ybx2, Hspa9, Micos10, Sla2, Uqcrfs1, Ndufa12,
Ttll3, Gm10644, Atp5mj, Cdhr4, Gm14686, Bud31, Kng2, Spidr, Tbx5, Polr1d, C1qtnf5, Chchd3, Grk3, Adrb1, Acot13, Pdrg1, Atp5mf, Ubc, Ndufb11, Coxfa4, Ier5, Pafah2, Pnrc1, Rpl27, Dok4,
Trmt10c, Dll4, Cox7c, Gm20768, Trappc2b, Dct, Pim1, H4c8, Ptgds, Gngt2, Ryr2, Hoxa11, Prrt1, Reep6, Slc30a8, Rhox4b, Atf4, Cox7a1, Ndufab1, Hint3, Gm18190, Uqcrc2, Apoo, Ndufs4, Sema4c,
Gdpd3, Cox7a2, Ndufc1, Cdk3, Rabggtb, Cox5b, Large1, Obscn, Ndufa5, Ndufb3, Isca2, Traf2, Ror2, Ndufs1, Cish, Tk1, Btnl10, Opa1, Alx1, Tincr, Mthfd2, Ccl5, Ptger1, Ca13, Immp2l,
Hadhb, Ndufb8, Fndc5, Dbi, Eif4a1, Actc1, Epyc, Gata4, Lag3, Uqcc3, Cidea, Slc41a3, Acvrl1, Hhatl, Uba52, Anapc16, Got1l1, Uqcrh, Ocel1, Rmdn1, Cox8b, Hspd1, Sh2d5, Arpc5l, Sdhd,
Atp5mk, Atp5mg, Ccno, Tspan9, Eif4e3, Hadha, Lsm14b, Gm11662, 6430571L13Rik, Hspe1, Plcb3, Pde4d, Prmt2ip, Chad, Uqcrb, Slc19a1, Aspg, Il1a, Htr1d, Gramd1a, Arhgef39, Kdm6b, E2f2, Anxa8, Nectin2,
Kctd15, Mrpl30, Gm14057, Uqcrq, A3galt2, Aifm1, Nrarp, Nnmt, Cox6b1, Chchd10, Setd1b, Ndufs3, Sdhb, Ankrd9, Cdkn2d, H3c6, Cs, Cecr2, 1700020L24Rik, Rpl12, Gm10053, Cycs, Tinag, Cenpv, Ebf3, Cbx4,
Enc1, Mdh2, Bcl11b, Gm8281, Acaa2, Zbtb7b, Tiparp, Adamtsl2, Atp5pd, Lcn8, Tuba8, Mrps35, Gnmt, Ndufc2, Clp1, Prkcd, Cox5a, Nr4a2, Cox6c, Cop1, Suclg1, Fuom, Tomm5, Ndufa10, Gm826,
Pa2g4, Llgl2, Fam209, 2010003K11Rik, Pdha1, Atp5pb, Gramd4, Sod2, Tmem14c, Pdhb, Zxda, Prdx3, Gm12586, Ndufv2, Plbd1, Gm9974, Ndufb5, Mrpl34, Casz1, Gpd2, Cox4i1, Cerk, Mrps6, Trib3, Timm8a1,
Rasl11a, Acaca, Ech1, Traf4, Mmp28, Angpt4, Lhx8, Pmpcb, Acsl5, Cdc42ep1, Mcm7, Dnd1, Mif4gd, Mpc2, Iffo2, Wnt4, Atp5f1c, Anapc13, Phf23, Adissp, Ifi27, Lpar6, St3gal5, Dio2
